Organism: Homo sapiens
Source: Enrichr library LINCS L1000 Chem Pert
Set type: genes differentially expressed after treatment with a drug or compound
Resource: https://clue.io/

Up-regulated or higher (144):
ABR, AK2, AKAP13, AP1S1, AP2S1, APOE, AQP1, ARF6, ARHGAP11A, ARHGAP19, ARHGAP22, ARHGAP33, ARHGAP35, ARID5B, ARMC1, ARSD, ATP1A1, ATP2C1, ATXN10, AURKA, BIRC5, BSPRY, BTF3P11, C11orf71, C1orf54,
C5, CA3, CA6, CACNG4, CACNG5, CAV2, CCL25, CCND1, CCND2, CD44, CD80, CDC45, CEP104, CEP76, CLCNKB, CLDN7, CPD, CYP2A7P1, DGCR11, DICER1, DNAAF2, DNAH6, DOCK9, DPY19L1, DTNA,
EDA, EDA2R, EIF1AX, EMC7, EN1, EPHA3, FAM107A, FBXL12, FOXC2, FZD3, GLP2R, GPR107, GPR22, GPR4, GTPBP1, GULP1, HAVCR1, HCG4B, HEMK1, HINT1, HNF4G, HOMER2, HSP90B1, HSPA13, HSPA1L,
HSPH1, HUNK, HUS1, IGHM, ITM2B, ITPR1, JPT2, KCNK7, KIF18B, LAP3, MAP2K3, MARS1, MPC2, MTHFD2, NHLRC2, NOS3, NPEPL1, NPHP4, NPTN, NQO2, NR3C1, NREP, NUDT7, PCLAF, PHGDH,
PHKB, PKLR, POLR1HASP, POU4F2, POU5F1P4, PRCP, PRPSAP2, PRX, PSMB5, PTMA, RAD50, RASL12, REEP4, REEP5, REG1CP, RHO, RPA1, RREB1, SERPINB13, SMYD3, SOX11, SPAG7, SYK, TAF1A, TAF4,
TCP10L, TCP11L1, TG, TLL2, TRIM13, UBE2C, UBQLN2, UTP14A, ZNF10, ZNF148, ZNF586, ZNF839, ZNF84, ZNF93, ZNHIT1, ZNRF4, ZP2, ZPBP, ZRSR2

Down-regulated or lower (106):
HADHB, GAP43, PGAP4, TIMM17B, CCT3, WDR83OS, EVA1B, DEGS1, CA12, SATB1, ALAD, PRKACA, CUL4B, BCAT1, CSNK1D, AKAP1, ATXN7L1, ACAT1, HCN2, PPAT, EXT2, HCG4, EXOC2, TOR1A, BABAM2,
APOC4, CHI3L2, DEPDC5, GIPR, CD1B, CACNB1, CPS1, TRIM2, LSR, CMTM6, YJU2, HDAC3, ADCK2, HAUS7, DHRS2, ACSF2, CISD1, CD1A, CCND3, PDLIM1, CAPN3, ALOX15B, GNPTAB, FOS, ACE2,
CLUL1, CHD2, ABCG1, FHOD3, NGRN, PGCKA1, FDFT1, EGFR, HGFAC, ACSBG1, LRRC15, BAMBI, CUL5, APOC2, CCL13, EXOC7, LBR, BIRC2, GINS3, DAAM2, PLEKHJ1, TMEM109, SIRAL2, SKP1, DAPP1,
KIF14, TIMELESS, LINC00652, ADGRB3, UFM1, ELP5, RAI14, DYNLL1, ATP6V1D, APC, EPO, PIERCE1, ARMC9, NALF2, MAPKAPK2, INTS15, DPP4, COPB2, CRB1, CASP2, PIN1, MSH6, GAD2, SMC4, STAT5B,
EIF2B3, CUL4A, DECR1, ETS2, CPS1-IT1, CSTF1

Gene list: CPC006 A549 6H-BRD-K25737009-40.0
